Organism: Homo sapiens
Source: BioGRID ORCS
Library: Human CRISPR Library v.1.1 (CRISPRn, knockout, Cas9)
Format: Pool, negative selection
Genes scored: 17995
Analysis: BAGEL
Hit criterion: Score.1 (Bayes Factor) > 0.0
Study: Behan FM (2019), PMID 30971826

Hits (1590):
YRDC, YARS1, XAB2, WDR74, VPS25, VCP, UXT, UPF2, UBTF, UBL5, UBE2I, UBA52, POLR1F, TCP1, TBC1D3F, SUPT5H, SRSF3, SRP54, SOX10, SNRPG, SNRPF, SNRPE, SNRPD3, SNRPD1, SNRPA1,
SMU1, PRELID3B, SF3B5, SF3B3, SF3B6, SF1, SBDS, SARS1, RUVBL2, RTF2, RSL24D1, RRN3, RRM1, RPSA, RPS8, RPS4X, RPS3, RPS29, RPS28, RPS23, RPS21, RPS20, RPS19, RPS15A, RPS15,
RPS14, RPS12, RPS11, RPP21, RPLP2, RPLP0, RPL8, RPL7A, RPL7, RPL6, RPL5, RPL37A, RPL36A, RPL34, RPL32, RPL31, RPL30, RPL3, RPL27A, RPL26, RPL23A, RPL21, RPL19, RPL18A, RPL17,
RPL15, RPL13, RPL12, RPA3, RGPD6, RAN, PSMG4, PSMC6, PSMB3, PSMB1, PSMA7, PSMA6, PSMA3, PSMA2, PRPF38A, PRELID1, PPWD1, POLR2F, POLR2C, POLR2B, POLR2A, POLD1, PHF5A, PHB2, NUTF2,
NSF, NPIPA5, SNU13, NEDD8, NCBP2, CIAO3, MED11, MAK16, MAD2L1, LSM2, IARS1, HSPA9, HNRNPL, H2BC7, H2BC3, GTPBP4, GRB2, GPX4, FAU, FAM86B1, ERH, EIF3B, EIF1AX, EFTUD2, EEF1A1,
DTL, DKC1, DHDDS, DDX54, DDB1, DBR1, CSE1L, CRNKL1, COPB2, COPB1, CKAP5, CDC27, CCNK, BCL2L2-PABPN1, BANF1, AURKB, AQR, ACTL6A, ABCE1, PAFAH1B1, GSPT1, STX5, CDC16, CCND1, EEF2,
THOC2, SRP19, CHMP2A, TRAPPC3, EIF5A, SUPT6H, ISCU, CARS1, DYNLRB1, PCNA, QARS1, MAT2A, NVL, SPC25, LRR1, MARS1, EIF4A3, RPL23, YJU2, PSMC3, RPL10A, HMGCS1, SNRNP25, PSMD6, EIF3D,
ABT1, NUF2, NARS1, GTF2E2, LSM7, CLP1, RANGAP1, GPN2, RPP38, PSMB2, RPL36, RPL11, PSMD2, AARS1, PSMD3, WDR33, ACTR10, UBE2M, PSMB4, CDK1, LSM5, SRSF2, PUF60, PSMA5, CCT8,
ACTR2, MED6, INTS11, HEATR1, EFL1, RBMX, EIF3F, RBX1, DHX15, DARS1, FARSB, GGPS1, SS18L2, CCT6A, INTS9, PRPF8, NUS1, ESPL1, NPAT, COPS5, RPS27A, RPL38, NAA50, CDC7, ANKLE2,
TTC27, PLK1, EIF3A, ALDOA, RPS7, MOB4, TOP2A, NUP85, IGBP1, RPA2, ECD, ALG2, RPS6, WDR18, VPS28, PHB1, EIF6, NIP7, MCM2, SF3A3, POLR3A, NEDD1, CDC23, KIF18A, KIF11,
NCBP1, ANAPC10, DDX49, CCT3, SF3B4, CCNA2, RPS13, PMPCB, BUB3, SRSF7, PPIL2, KIN, PFDN1, TUBB, KAT8, CHEK1, BIRC5, KIF23, ZNHIT2, NOP56, ALG1L1P, PRPF19, POLR3B, LSM3, SEC13,
CIAO2B, EIF4A1, SNW1, HSPE1, SOD1, CTDP1, DYNC1I2, SAE1, MED20, RPS5, MDN1, UTP6, NIFK, LYRM4, TUBGCP4, SPC24, MCM7, RACK1, LSM4, MED4, PSMD11, SNRNP27, USP39, RCC1, POLR2K,
DAD1, TRAPPC8, ARIH1, DHX8, PRIM1, RPL7L1, MZT1, NUP93, WDR43, TRMT112, CPSF3, RACGAP1, ABCB7, RSL1D1, SNRNP35, FBXO5, LTV1, SNRPD2, DONSON, UTP4, ELL, SACM1L, SRBD1, RPF2, RFC5,
VARS1, TAF6, NAT10, SPDL1, PPP1R12A, INCENP, NOP16, MCM3AP, PRMT1, POLR3K, RPS16, FCF1, EIF2B2, PPP4C, EPRS1, RAC1, DDX47, ATP6V0D1, TPT1, POP5, SEC61G, ALG11, CDK7, SMC3, PSMB5,
TRAPPC1, DDX56, SRSF1, ARMC7, TSR2, TBL3, PRPF38B, ZPR1, POLR2G, LAS1L, HAUS1, PSMA1, UTP15, GTF2E1, CENPW, RGPD1, TBCB, GTF2B, U2AF1, SUPT16H, TAF1, CHAF1B, TONSL, RPP25L, RIOK1,
ATP6V0C, CDT1, HNRNPK, RBM17, LONP1, PTPN11, PSMA4, CDC5L, GPN1, ATP6V1A, SART3, GINS1, TRNT1, NAPA, PAK1IP1, PPIL4, RPLP1, ERCC3, LTO1, BYSL, NUP88, AMY1B, EIF3I, ELOB, RPL27,
TICRR, MTREX, BRF2, PSMB7, ELAC2, EIF3CL, FMC1-LUC7L2, PNO1, OGT, XRCC6, UPF1, HAUS5, RPAP1, UTP20, LARS1, RIOK2, PES1, RRS1, ANAPC1, PCBP2, NELFCD, SMC4, METTL16, MED14, COPZ1,
CTCF, MED28, GTF2A2, EIF2B4, ISY1, PSMD12, CDK11A, NAA38, RPS24, HSPA8, PMF1, SSU72, KARS1, CSNK1A1, TIMM23, DPH3, NCAPG, NPM1, UFD1, SDE2, RBBP5, CDC123, OSGEP, NOL9, MFAP1,
HYPK, WDR77, ARPC4, DDX21, RPL13A, EIF2B5, IPO11, FBXW11, CENPM, POLR2E, LCE1E, EXOSC6, EIF2S3, WDR75, POLR1H, LUC7L2, RPL14, COPA, TUBA1B, PPP1R11, BMS1, RPL18, LUC7L3, POLR1B, SNRNP200,
RPL35A, RPL4, PDCD2, GUK1, MFN2, CENPK, ATR, CPSF2, SRPRA, PRPF4, POLR1C, SMG6, DUT, WDHD1, HAUS7, CCT5, PWP2, NUP155, DNAAF10, PFDN6, RFC2, PPP1CB, NUBP1, PFDN2, TUT1,
UBE2D3, PGAM4, TOPBP1, POLE2, ETF1, RABGGTB, RFC3, HSCB, POLR3H, TTC1, UBA5, TAF1B, RPA1, TXNL4A, RPS9, PPP2R1A, IMP3, FARSA, DDX10, CENPN, SPOUT1, CCT7, GPKOW, HSPD1, RPL35,
PSMB6, U2AF2, TRAPPC2, BUD23, NOL10, NELFB, NSA2, POLR2L, BRIX1, HMGCR, GINS2, NOP58, PSMC2, ZNG1C, H2BC9, TAF1C, MIS12, BRF1, RNMT, RRP9, ARF4, EIF3M, NRDE2, SLC35B1, MED17,
TRMT5, SCD, SSRP1, RRP7A, KCMF1, EXOSC7, ANAPC4, INTS4, URI1, ARL2, SF3B1, PSMD14, DDX20, SF3A2, DYNC1H1, DIMT1, GINS4, EIF1AD, TP53RK, NRF1, EIF2S1, NAA25, PAM16, CCDC59, AK6,
RAD51, NHLRC2, PDPK1, FERMT2, PDCD11, RFPL4A, CDC20, RPS18, RPP14, TANGO6, UTP11, TXNL4B, GARS1, PDCD5, PLK4, NOL8, WDR70, ELP2, TNPO3, HNRNPH1, EIF4E, NRBP1, CHERP, NUDT21, MED21,
CRCP, RFC4, WARS1, RRP12, SNAPC4, SNAPC3, NDC80, UROD, TOP1, UTP25, EXOSC3, YBX1, SEH1L, CDC37, SIN3A, DHX36, NUP62, DDX52, PGD, RMP64, SAP18, COPG1, ARCN1, NUP133, KRTAP5-10,
VMP1, NAA15, DHX33, PKMYT1, TUBGCP3, PPA1, CTR9, GTF2H2C, CEBPZ, PNMA6A, CHAF1A, DCTN6, UFC1, SEM1, INTS6, NOB1, POP7, RRM2, MED31, USPL1, PSMC1, PRC1, NUP43, CHMP7, AFG3L2,
UBA2, PDRG1, PHAX, GRPEL1, SMC1A, POLR2I, HAUS3, NKAP, CWC22, SBNO1, DDX18, HINFP, GMPPB, NPLOC4, SEPSECS, RPS2, PSMG3, ILF3, MPHOSPH10, MED30, TIMM44, SCFD1, RBM19, EIF2B3, UFL1,
DMAP1, SKIC8, MED7, MMS22L, GNL3, SYMPK, PSMC5, TOP3A, BCAS2, SMC2, NSL1, FAM50A, DHX16, CPSF1, ELP3, TFIP11, RPL24, RPF1, USP5, CACTIN, ALG1, GTF3C1, UBE2C, TARDBP, MTBP,
CSTF3, PDCD7, TSR1, POLE, INO80, SDAD1, MYC, ERCC2, CAPZB, ATP6V1B2, NHP2, TUBA1C, DNAJA3, COPS8, TARS1, ATP5F1A, POLA1, H2AC14, SLU7, POLR2D, MMS19, ILF2, PNN, LSG1, FIP1L1,
NMD3, TAF10, PGGT1B, AAMP, TFDP1, EIF3J, XRN1, NOC4L, WTAP, IMP4, HAUS4, TMEM258, GTF2H1, EIF3C, ANAPC5, EXOSC2, DDX24, UBA1, CHCHD4, EIF3E, RNF113A, SPCS3, INTS8, SAP30BP, RARS1,
AFG2B, TRRAP, CRKL, PRAMEF5, GTF3C2, ORC6, RRP1, NOC2L, INTS2, LGALS9C, WDR82, TAF2, TUBGCP2, CCT2, KPNB1, RINT1, NFYB, KRTAP5-6, NOP9, POLR2H, DDOST, DSN1, NUP160, PWP1, HCFC1,
CLNS1A, TPX2, GMNN, RCL1, RBM25, ERBB2, NOL6, XPO1, THAP1, DDX27, TRIM37, FAM32A, GABPB1, ELP5, KANSL2, CDC45, H2BC4, CEP192, ABCF1, ELOC, RNGTT, CDK9, H2BC15, NOP10, TOMM40,
WDR12, WDR36, SF3A1, LIMS4, FTH1, RAE1, CHORDC1, DDX55, AHCTF1, GOLGA6A, WDR3, XRCC5, POLR1E, SLC39A7, DCTN5, OPA1, HTATSF1, FEN1, RPL22, SNRPB, CLTC, RABGGTA, VIRMA, ACIN1, COPE,
SUPT4H1, LIMS3, TRAPPC11, SRSF11, MTOR, CENPE, PSMD1, EXOSC4, EXOSC9, TXN, BOP1, NLE1, CFAP298, PSMD13, CDC73, HARS1, YAE1, POMP, NUP214, ARGLU1, CTU1, NUBP2, SOD2, THOC1, GEMIN7,
PCID2, CDC40, XRN2, FCGR1BP, CIAO1, POLR1A, PPP1R7, HAUS6, MEPCE, KRT86, EXOSC8, SYS1, CWF19L2, RFPL4AL1, RPL37, SMC5, NACA, CTNNBL1, TRAPPC5, SAMM50, ISG20L2, UBB, COPS2, SSB, GEMIN5,
GGTLC2, VTI1B, TMA16, GBF1, FNTA, THG1L, MRPL34, PPP1R2, POLA2, U2SURP, MED9, EIF5, TBP, KANSL1, PRMT5, POLD2, SEPHS2, HNRNPU, H2AC17, KRR1, PRAMEF6, POP4, RHOQ, AFG2A, MED22,
TSG101, COX17, PSMD7, PSTK, GTF2F2, URB1, KRTAP9-4, EAPP, MVK, PKM, PISD, AURKA, TUBGCP5, NUDC, DNAJC17, CENPC, GEMIN6, BTF3, ASH2L, CCNL1, GTF2H4, FDX2, WDR5, NAA20, DHX9,
TAF1D, ATP6V1D, ETFRF1, SRP72, RBBP8, POLR3F, PPP1R8, UTP18, ADAR, WWTR1, ATP5F1B, DDX51, IPO13, PLRG1, MED18, ZBTB17, GNL2, INTS3, NGDN, AATF, WBP11, SNRNP70, RBBP6, RPP40, MCM10,
SNAPC2, TERF1, SFPQ, ATP5PO, PTMA, ATP5F1D, TBCD, NELFA, CUL3, KIF14, TRIAP1, H2AC6, MED27, SMARCB1, ALG10B, SON, POLR3E, RPTOR, PRKRA, BUD31, GABPA, POTEI, TAF8, NDOR1, TOMM22,
THOC3, MSTO1, ATP6V1E1, PELP1, EEF1B2, VHL, PFDN5, BCCIP, MYBBP1A, KRTAP5-11, DDX41, TIMM13, PMF1-BGLAP, RBM22, SKA2, ARPP19, GNL3L, CINP, SYF2, RPS10, RPP30, DPAGT1, ZCCHC9, SMNDC1, RPAIN,
LCE2C, ORC4, ALG14, SMARCA5, ATP2A2, DHPS, THOC7, RBMX2, SF3B2, ATP6V1C1, PPIAL4G, PLGLB2, EXOSC5, UTP14A, BRD4, ELP4, LSM6, ZNF431, DCTN3, HEATR3, SRP14, PRPF6, MASTL, RFT1, NOP14,
SUMO2, EIF2S2, DHX38, GOSR2, SNAPC1, ZNG1A, CIAPIN1, PABPN1, HNRNPC, TIMELESS, DCTN2, CDC42, ACTR1A, ACTG1, RMP24, NOLC1, SLC25A3, BORA, PPIL1, TTK, H2AC7, GMPS, NUP205, INTS7, IARS2,
CENPT, URM1, PRPF18, CEP55, ACTR8, ATP6V1G1, INTS12, NOP53, TIMM10, AKIRIN2, GTF2A1, RRAGA, NUCLEOLIN, NUP50, TAF5, MRGBP, PELO, PGAM1, SUPV3L1, CMTR1, COXFA4, SMG5, SUDS3, NFRKB, PRPF40A,
DDX3X, CTU2, DDX23, NCAPH, TTF1, RPE, NSMCE4A, KRTAP4-11, RBM42, PCBP1, SVBP, NAPG, BANP, SMARCE1, RPAP3, PIK3CA, DTYMK, AP2S1, INTS1, MRPL45, SRP9, COX20, MCM3, ELP1, PGK1,
CLSPN, YKT6, RABL2A, COPS4, BUD13, ATP5MG, CENPL, PCF11, CDC6, PPP1CA, ATP6V1F, C12orf75, GLRX5, ZRANB2, MCM5, SGO1, NOTCH2NLA, H3C14, SFSWAP, GPS1, AARS2, FBL, FXN, COPS6, ECT2,
TFAP2C, SNRNP48, PSMC4, WDR25, ATP5F1C, RBM8A, POLR1G, LCE1F, GTF3A, ALYREF, TPR, KIF4A, STX18, NOPCHAP1, GEMIN8, BET1, ESF1, KANSL3, MAGEA9, CKS2, TINF2, CCNH, VPS13D, RWDD4, MBTPS1,
PPRC1, EIF5AL1, GRWD1, FTSJ3, RAD17, GEMIN2, POLD3, SNF8, SEC61A1, SLBP, NDUFB9, TCOF1, YTHDC1, STIL, CYCS, GOLT1B, RTF1, SRCAP, AHR, PYROXD1, RNF20, PNISR, MED29, PPP2R2A, SLC9B1,
IPO9, SPANXA2, EIF4G2, HAUS8, LAGE3, SENP6, BCLAF1, TAF12, ANAPC2, RPL10, CRCT1, SEC63, PABPC1, KRTAP5-8, PMPCA, ZCRB1, EIF1, CTDNEP1, SUGP1, HDAC3, ADAM2, MRPS25, VPS37A, NOL7, ZNF492,
PREB, HNRNPM, OIP5, TRIM49D1, ARID4B, SUGT1, SETD1A, GGTLC1, H2BC11, ARHGAP11A, GFER, TUBGCP6, RPN1, KRTAP21-1, PPP1R15B, LSM11, ZNF207, YPEL5, TBCC, SEC61B, SKA1, NUP153, RHEB, RNPC3, ODF1,
CHMP6, ZNF407, H2BC6, CPSF6, PPP1R10, H2BC13, ASCC3, DDX50, IMMT, NCAPD3, MT1E, ARHGEF38, HJURP, THOC5, CUL2, NRBF2, NFYC, CKAP2, ZMAT2, PDZD4, SLC7A6OS, GTF2F1, ZNF830, SRRT, RPAP2,
NELFE, BAP1, GTF2H2, TSC22D2, FSAF1, H3C13, RAD21, WEE1, RAD1, SNRNP40, KRTAP5-1, PDCL, MAU2, NDE1, CPSF4, IGF1R, FEM1B, PFN1, MCRS1, HEATR6, PPAN, CENPI, YJU2B, ATP1A1, RNF168,
TRAPPC13, NXF1, DEFB103B, CNTN1, RNF4, ANAPC11, PARP11, UFM1, SUCLA2, SPDYE1, LRIG3, MBTPS2, UBE2L3, ESS2, MCM4, ZMAT5, LCE2D, TXNRD1, SKP1, KRTAP5-3, NCAPG2, SRRM1, RAMAC, USP36, KMT2D,
ITGAV, ARL4A, HNRNPCL1, GEMIN4, CDCA8, AKR1C2, DDX46, MTRF1L, OCIAD1, ATP6V0B, ACTR3, UBAP2L, SDHC, CENPA, DDX19A, RRP15, NFS1, ERCC6-PGBD3, H2BC5, PSMD4, GINS3, CHMP4B, NDUFC2, ARHGAP11B, SRSF10,
VBP1, BRD2, ODR4, DOHH, ARFRP1, ZNF593, TTI2, ENY2, MRPL37, ZFX, BNIP1, AASDHPPT, H2AC19, CD3D, EWSR1, ZNF335, CEP290, LCE2A, PRR13, PSMG1, CDC26, TIMM9, ARPC2, TPRKB, CSNK2B,
RNPS1, ATP5PB, LRPPRC, TAF7, DHX37, POTEG, LYRM7, STK40, PNPT1, KRTAP5-7, H2BC8, GET3, DHFR2, EIF3L, EIF3K, MED26, UBA3, MAX, HSP90B1, RBM39, DNTTIP2, SKA3, ATXN10, WDR83, PA2G4,
NDUFB3, NUP107, H1-2, CCAR1, ZC3H8, LIG4, NDUFB7, GTF3C4, DAP3, UCHL5, MRPL57, CCNB1, DIS3, F8A3, SLIRP, COA5, NOP2, IMPDH2, ISY1-RAB43, PDSS1, KRTAP4-2, POLR1D, MRPS5, DDX42, CMPK1,
MRPL17, 729574, SNX6, COX7B, CDK5RAP3, POTEJ, POC1A, GTF3C5, C2CD4D, SNAPC5, CA5A, KIAA2013, KAT5, XRCC4, NDUFB4, DUXA, NDUFC2-KCTD14, TUBG2, ALG13, UQCRB, ZBED11, AGAP6, MCPH1, POLQ, MDM2,
NKAPD1, MESD, RAD18, ORC1, MED1, MRPL24, SPMIP10, VPS18, UQCRFS1, DDX28, H2AJ, LLPH, HMGA1, KRTAP12-4, CLASRP, ZNRD2, IDI1, PRR23B, UBE2NL, GPR61, TAF1A, VEZT, STAG2, PTK2, RSPH9,
TGS1, ZNF844, C9orf85, SMC6, IRS2, LIN28B, ZNHIT6, PSMD8, TCEAL9, MED10, RIMBP3B, ERVW-1, ERVV-1, LIAS, DEFB129, AKR1B15, ZNF236, RBSN, NUFIP1, CDC25A, H2AC12, USP10, GPN3, EGLN1, RBM14,
CD86, HUWE1, PABPC1L2B, GAPDH, MYB, VCL, KRT8, SRPRB, THOC6, YY1, MRPL48, ATP5PF, RRP36, MED8, ZBTB35, NFU1, ZNF382, TUBG1, CIP2A, MVD, BPTF, DYRK1A, BRD8, GPATCH1, PPIE,
POTEM, GAGE12H, DRD5, MUC20, EEF2KMT, ARL14EP, NDUFB10, TIMM8A, DPF2, COX7C, NKAIN2, PDCL3, TRAIP, RPRD1B, EGR2, PLAGL2, ATP6V1H, NUP54, BTBD7, TIPIN, FAHD2B, BAK1, SFTA2, EIF4G1, H2AB3,
SRP68, DICER1, ZNF574, CHCHD3, LIMS1, TEX10, NCKAP1, NOM1, SNRPB2, NANOGNB, RPL36AL, SCARF1, DGCR8, NDUFAB1, TFEC, CDK12, SSX2, CLDN6, DET1, HNRNPA1L2, COPS3, LAMTOR3, METAP2, UFSP2, MAGED4,
GSTT2B, AP2M1, OSBP, TIPARP, TTI1, NEMF, COX5A, TAFAZZIN, MMGT1, TUFM, CYFIP1, POLR3C, RMND1, IL32, WDR1, BDP1, TRMT6, YARS2, TEFM, PAF1, FUBP1, ZNF320, PFDN4, NBAS, NPHS2,
RNF40, GAR1, PPIA, UQCRH, MCM6, DHRS7C, NAE1, H2AC16, NDUFS5, DNAJC8, BUB1, LMNB1, SHOC2, XCL1, RIT1

Screen: Cell-essential genes in LN-229
Genes with a Scaled Bayesian Factor (BF) greater than 0 were identified as fitness genes (hits) for this cell line in this CRISPR screen. The modified BAGEL analysis computed gene-level BFs by the sgRNAs by averaging them instead of summing them. A 5% FDR threshold was used.
Cells: LN-229 (Glioblastoma Cell Line)
Setup: Timecourse, 14 Days
Phenotype: cell proliferation
